Set: CPC020 HT29 6H-diflunisal-10.0
Species: Homo sapiens
Database: Enrichr library LINCS L1000 Chem Pert
Set type: genes differentially expressed after treatment with a drug or compound
Resource: https://clue.io/

Up-regulated or higher (98):
AK2 ANAPC5 ANXA2P2 APRT ARHGAP11A ARHGAP28 ARHGEF18 BICD2 CAD CCDC30 CCDC86 CCL17 CCND2 CD84 CDH3 CDK8 COPS7B COPS8 COX7B CXCR5 DCAF11 DDX28 DKFZP434A062 DNMT1 EAPP
ESR1 ESYT1 ETAA1 FBXO7 FERMT2 FGFR4 FZD9 GMFB GNAT1 GTPBP8 HMOX1 HSPG2 HUS1 IFNA14 IL16 IL17RC IL1R2 INO80B INTS9 ITPR1 KAT7 KAZALD1 KCNK5 KHDRBS3 KLHL20
KNG1 LPCAT4 MPP3 MTCL1 NBR1 NCR3 NOX4 NPHP4 NPR1 NR2E3 NR2F6 NRSN2 NRTN NRXN2 OAT ODR4 OSBPL7 P2RY14 P2RY2 PGAM1 PMPCA PNLIPRP2 PPFIBP2 PPP1R14B PPP2R5D
PRDM5 PRLR PROM1 PRPF18 PRR14 PRY PTMA PVR RARB RPAP1 RPIA SFRP1 SMYD3 SNHG20 ST3GAL6 TALDO1 TANC2 TBC1D1 UCP3 ULK2 XK ZNF821 ZNF83

Down-regulated or lower (57):
- ACTB (actin beta)
- ACTL7A (actin like 7A)
- ADAM20 (ADAM metallopeptidase domain 20)
- AHNAK (AHNAK nucleoprotein)
- ALDH6A1 (aldehyde dehydrogenase 6 family member A1)
- AP1M2 (adaptor related protein complex 1 subunit mu 2)
- APBA1 (amyloid beta precursor protein binding family A member 1)
- APOA1 (apolipoprotein A1)
- ATP6V0A2 (ATPase H+ transporting V0 subunit a2)
- ATXN7L1 (ataxin 7 like 1)
- BCAR3 (BCAR3 adaptor protein, NSP family member)
- BECN1 (beclin 1)
- BEX4 (brain expressed X-linked 4)
- BMP10 (bone morphogenetic protein 10)
- C1orf35 (chromosome 1 open reading frame 35)
- CACNA1I (calcium voltage-gated channel subunit alpha1 I)
- CCDC33 (coiled-coil domain containing 33)
- CCDC40 (coiled-coil domain 40 molecular ruler complex subunit)
- CCHCR1 (coiled-coil alpha-helical rod protein 1)
- CD44 (CD44 molecule (IN blood group))
- CHKA (choline kinase alpha)
- CHRD (chordin)
- CIB2 (calcium and integrin binding family member 2)
- CNTNAP1 (contactin associated protein 1)
- COMMD8 (COMM domain containing 8)
- CPLANE1 (ciliogenesis and planar polarity effector complex subunit 1)
- CRB1 (crumbs cell polarity complex component 1)
- CYBB (cytochrome b-245 beta chain)
- DCUN1D4 (defective in cullin neddylation 1 domain containing 4)
- DNAI2 (dynein axonemal intermediate chain 2)
- DOK4 (docking protein 4)
- DUSP10 (dual specificity phosphatase 10)
- DVL2 (dishevelled segment polarity protein 2)
- EEF2KMT (eukaryotic elongation factor 2 lysine methyltransferase)
- EIF4ENIF1 (eukaryotic translation initiation factor 4E nuclear import factor 1)
- EPOR (erythropoietin receptor)
- EVX1 (even-skipped homeobox 1)
- FAM120A (family with sequence similarity 120 member A)
- FGF14 (fibroblast growth factor 14)
- FPR1 (formyl peptide receptor 1)
- GABRA4 (gamma-aminobutyric acid type A receptor subunit alpha4)
- GATA2 (GATA binding protein 2)
- GLP2R (glucagon like peptide 2 receptor)
- GNAS (GNAS complex locus)
- GNAT1 (G protein subunit alpha transducin 1)
- HADHB (hydroxyacyl-CoA dehydrogenase trifunctional multienzyme complex subunit beta)
- HCG4B (HLA complex group 4B)
- HFE (homeostatic iron regulator)
- IKBKB (inhibitor of nuclear factor kappa B kinase subunit beta)
- ITFG2 (integrin alpha FG-GAP repeat containing 2)
- LRP10 (LDL receptor related protein 10)
- NTRK2 (neurotrophic receptor tyrosine kinase 2)
- SATB1 (SATB homeobox 1)
- ST7 (suppression of tumorigenicity 7)
- TMEM230 (transmembrane protein 230)
- TRPM3 (transient receptor potential cation channel subfamily M member 3)
- WDR26 (WD repeat domain 26)
